Organism: Homo sapiens
Source: Enrichr library LINCS L1000 Chem Pert
Set type: genes differentially expressed after treatment with a drug or compound
Resource: https://clue.io/

Up-regulated or higher (48):
- ADCY2 (adenylate cyclase 2)
- ADH5 (alcohol dehydrogenase 5 (class III), chi polypeptide)
- AP2S1 (adaptor related protein complex 2 subunit sigma 1)
- APEH (acylaminoacyl-peptide hydrolase)
- ARID5A (AT-rich interaction domain 5A)
- ASRGL1 (asparaginase and isoaspartyl peptidase 1)
- ATP11A (ATPase phospholipid transporting 11A)
- ATP6V0E1 (ATPase H+ transporting V0 subunit e1)
- C2CD2L (C2CD2 like)
- C2CD5 (C2 calcium dependent domain containing 5)
- C5 (complement C5)
- CA14 (carbonic anhydrase 14)
- CABP5 (calcium binding protein 5)
- CCL25 (C-C motif chemokine ligand 25)
- CDH3 (cadherin 3)
- CDHR1 (cadherin related family member 1)
- CEP76 (centrosomal protein 76)
- COL8A2 (collagen type VIII alpha 2 chain)
- CPA4 (carboxypeptidase A4)
- CROCC (ciliary rootlet coiled-coil, rootletin)
- CRTC1 (CREB regulated transcription coactivator 1)
- CYP2W1 (cytochrome P450 family 2 subfamily W member 1)
- DNAH9 (dynein axonemal heavy chain 9)
- DRD2 (dopamine receptor D2)
- EDA (ectodysplasin A)
- EPOR (erythropoietin receptor)
- ERLIN1 (ER lipid raft associated 1)
- GFPT1 (glutamine--fructose-6-phosphate transaminase 1)
- GPD2 (glycerol-3-phosphate dehydrogenase 2)
- GRID2 (glutamate ionotropic receptor delta type subunit 2)
- HEMK1 (HemK methyltransferase 1, mitochondrial release factors N(5)-glutamine)
- HSD17B11 (hydroxysteroid 17-beta dehydrogenase 11)
- IGF2BP2 (insulin like growth factor 2 mRNA binding protein 2)
- JUN (Jun proto-oncogene, AP-1 transcription factor subunit)
- MAIP1 (matrix AAA peptidase interacting protein 1)
- MNAT1 (MNAT1 component of CDK activating kinase)
- PODXL (podocalyxin like)
- PPARG (peroxisome proliferator activated receptor gamma)
- PSMA7 (proteasome 20S subunit alpha 7)
- PTPN21 (protein tyrosine phosphatase non-receptor type 21)
- REX1BD (required for excision 1-B domain containing)
- SLC27A3 (solute carrier family 27 member 3)
- SNCA (synuclein alpha)
- SPINK2 (serine peptidase inhibitor Kazal type 2)
- STXBP2 (syntaxin binding protein 2)
- THAP11 (THAP domain containing 11)
- TRIM13 (tripartite motif containing 13)
- UBE2C (ubiquitin conjugating enzyme E2 C)

Down-regulated or lower (29):
ALDH9A1, ALDOA, AOX1, AQP1, ASAP3, AUP1, BDH2, CAPRIN1, CAPZA2, CLEC1B, DAG1, DICER1, DYRK1B, GAPDH, H2BC8, HCN2, HOXB8, HSPH1, IGHM, KRT31, LOC440434, MELK, NR2E3, NTRK2, PRPF18,
PUS7L, STK39, ZNF586, ZNF821

Gene set: CPC004 A375 6H-cgp 57380-10.0
